Set: LJP005 HA1E 24H-withaferin-a-1.11
Species: Homo sapiens
Database: Enrichr library LINCS L1000 Chem Pert
Set type: genes differentially expressed after treatment with a drug or compound
Resource: https://clue.io/

Up-regulated or higher (50):
MCOLN1, DENND1B, H2BC12, HMOX1, GCLC, APOC1, P2RX5, SNX11, NAT1, BLVRB, H2BC5, SPP1, PSMD2, NTS, IDO1, FTH1, WWP1, GATA3, AKR1C1, AKR1B10, TRIM2, CTSL, STXBP1, DSP, ETV5,
H1-2, SQSTM1, TCF7L2, POPDC3, HTATIP2, AKR1C2, FBXO11, H2AC6, DNAJC6, AIM2, H2BC12L, GCLM, CD55, TXNRD1, GLRX, JADE2, NELL2, NQO1, CAB39, KRT6A, CCND1, KYNU, CD163, AKR1C3, CA2

Down-regulated or lower (87):
- ABL1 (ABL proto-oncogene 1, non-receptor tyrosine kinase)
- AGRN (agrin)
- ALDH1A3 (aldehyde dehydrogenase 1 family member A3)
- ANXA6 (annexin A6)
- APOD (apolipoprotein D)
- ARHGDIB (Rho GDP dissociation inhibitor beta)
- ASS1 (argininosuccinate synthase 1)
- BASP1 (brain abundant membrane attached signal protein 1)
- BHLHE40 (basic helix-loop-helix family member e40)
- BTBD3 (BTB domain containing 3)
- CCL2 (C-C motif chemokine ligand 2)
- CCNG1 (cyclin G1)
- CD24 (CD24 molecule)
- CHSY1 (chondroitin sulfate synthase 1)
- CNDP2 (carnosine dipeptidase 2)
- COL18A1 (collagen type XVIII alpha 1 chain)
- CXCL8 (C-X-C motif chemokine ligand 8)
- CYB5A (cytochrome b5 type A)
- CYTH1 (cytohesin 1)
- DCN (decorin)
- DDIT4 (DNA damage inducible transcript 4)
- DEFB1 (defensin beta 1)
- DEPP1 (DEPP autophagy regulator 1)
- DES (desmin)
- DPYSL3 (dihydropyrimidinase like 3)
- FAM171A1 (family with sequence similarity 171 member A1)
- FBLN1 (fibulin 1)
- GATM (glycine amidinotransferase)
- GGH (gamma-glutamyl hydrolase)
- HDAC6 (histone deacetylase 6)
- HMGCS1 (3-hydroxy-3-methylglutaryl-CoA synthase 1)
- HOPX (HOP homeobox)
- ID4 (inhibitor of DNA binding 4)
- IDH2 (isocitrate dehydrogenase (NADP(+)) 2)
- IFI6 (interferon alpha inducible protein 6)
- IGF1 (insulin like growth factor 1)
- IGFBP3 (insulin like growth factor binding protein 3)
- IGFBP5 (insulin like growth factor binding protein 5)
- IL32 (interleukin 32)
- INSIG1 (insulin induced gene 1)
- KIF20A (kinesin family member 20A)
- LGR5 (leucine rich repeat containing G protein-coupled receptor 5)
- LIG1 (DNA ligase 1)
- LOX (lysyl oxidase)
- LOXL1 (lysyl oxidase like 1)
- LRIG1 (leucine rich repeats and immunoglobulin like domains 1)
- MAGEH1 (MAGE family member H1)
- MATN2 (matrilin 2)
- MCAM (melanoma cell adhesion molecule)
- MEIS1 (Meis homeobox 1)
- MGP (matrix Gla protein)
- MYH11 (myosin heavy chain 11)
- MYLK (myosin light chain kinase)
- NAP1L1 (nucleosome assembly protein 1 like 1)
- NDN (necdin, MAGE family member)
- NEDD9 (neural precursor cell expressed, developmentally down-regulated 9)
- NFIB (nuclear factor I B)
- NFKBIA (NFKB inhibitor alpha)
- OLFM4 (olfactomedin 4)
- PBX1 (PBX homeobox 1)
- PDLIM2 (PDZ and LIM domain 2)
- PDLIM3 (PDZ and LIM domain 3)
- PNMA2 (PNMA family member 2)
- PRSS23 (serine protease 23)
- PTGDS (prostaglandin D2 synthase)
- PTGIS (prostaglandin I2 synthase)
- PYGL (glycogen phosphorylase L)
- RBM3 (RNA binding motif protein 3)
- RHOB (ras homolog family member B)
- RPL22 (ribosomal protein L22)
- SCD (stearoyl-CoA desaturase)
- SFRP1 (secreted frizzled related protein 1)
- SFRP4 (secreted frizzled related protein 4)
- SH3YL1 (SH3 and SYLF domain containing 1)
- SOX4 (SRY-box transcription factor 4)
- SPARC (secreted protein acidic and cysteine rich)
- SQLE (squalene epoxidase)
- TGM2 (transglutaminase 2)
- TLE1 (TLE family member 1, transcriptional corepressor)
- TLR4 (toll like receptor 4)
- TMSB15A (thymosin beta 15A)
- TNFAIP2 (TNF alpha induced protein 2)
- TNFAIP3 (TNF alpha induced protein 3)
- TPM1 (tropomyosin 1)
- TSPAN8 (tetraspanin 8)
- TYMS (thymidylate synthetase)
- UQCRC2 (ubiquinol-cytochrome c reductase core protein 2)
